# CPC015 MCF7 6H-androsta-1,4-dien-3,17-dione-10.0

Organism: Homo sapiens
Source: Enrichr library LINCS L1000 Chem Pert
Set type: genes differentially expressed after treatment with a drug or compound
Resource: https://clue.io/

Up-regulated or higher (21):
AAGAB, C5, CCND2, DICER1, DKFZP434A062, DMAC2, FPGS, HLA-DRA, KAZN, KLHL35, KRIT1, MARS1, MBNL1, NR0B1, NR0B2, NRG1, OTOF, PPP1R14B, TAF4, TBC1D1, XK

Down-regulated or lower (6):
- ACSBG1 (acyl-CoA synthetase bubblegum family member 1)
- AMBN (ameloblastin)
- ASIC2 (acid sensing ion channel subunit 2)
- BCL7A (BAF chromatin remodeling complex subunit BCL7A)
- CENPS (centromere protein S)
- COMT (catechol-O-methyltransferase)
